Silenced gene: SIRT4
Species: Homo sapiens
Database: CM4AI KOLF21J CRISPRi Gene Perturbation Atlas, Harmonizome

Up-regulated genes (209):
ACE2, ACY3, ALLC, AMER3, ANGPTL6, ANTXR1, APEX2, APOBEC3H, ARSF, ART1, ASIC4, BEND2, BHLHE22, BMP5, C18orf63, C1GALT1C1L, C9, CABP5, CARNS1, CASQ2, CCDC170, CCDC185, CCDC190, CCDC87, CCR1,
CDCP2, CEACAM21, CFAP299, CFB, CFHR3, CHRM1, CLDN9, CLIC3, CLRN1, COL15A1, COX8C, CRYAA, CTAGE15, CYSLTR1, DENND2B, DLL4, DMRTB1, DMRTC2, DRG1, DUSP29, DYNLRB2, DYTN, EGR2, EPHA5, EVI2A,
EVPLL, F7, FAM90A24, FBXW7, FFAR4, FGF6, FGFBP1, FOXG1, FPR2, FRG2C, FRMPD2, FUT3, GALR2, GBA3, GBX2, GCM2, GHRH, GJB4, GML, GNG8, GPR52, GREM1, GYG2, H2BC7, H4C12,
HAMP, HAVCR1, HCRTR1, HES2, HSFX3, ICA1, IGFBP1, IGFL3, IL13, IPO4, KCNJ9, KCNN4, KCNU1, KIF4B, KLHL41, KRTAP5-2, LANCL3, LCT, LHX5, LHX6, LIPJ, LMNTD2, LOC102724877, LRG1, LRRC15,
LRRC74B, LRRN4CL, LRTM2, MAPK8IP2, MBD3L3, MBLAC1, MBLAC2, MBOAT4, MBP, MIOX, MPO, MRO, MRPL9, MYH4, MYOC, NLRP14, NMBR, NOX1, NUPR1, ODAPH, OIT3, OR10G4, OR1I1, OR3A1, OTOGL,
OTOP2, PBOV1, PCDHAC2, PCDHB1, PCDHB13, PEAR1, PECAM1, PHOX2A, PIGZ, PKP1, PLAAT5, PLEKHG7, PLPP4, POTEJ, POU4F1, PPP1CB, PRDM7, PRR29, PTGER3, PTRH1, RABGAP1, RASA1, RASL10A, RASL11A, RHBDD2,
RNF148, RNF212, ROPN1, SEC22C, SERPINA11, SGK2, SH3TC1, SIGLEC1, SLC10A5, SLC26A4, SLC26A8, SLC35E2B, SLC5A7, SLC5A8, SLCO2B1, SLITRK6, SMCO1, SMR3B, SNX2, SPAG8, SPATA31C2, SPEGNB, SRGN, SRRM2, STAP1,
STMND1, STPG3, SULT6B1, SVOP, SYCE1L, SYK, TAS2R1, TBATA, TCN1, TDRD9, TEX35, TF, THAP6, TINAG, TLR8, TMC2, TMC5, TRAT1, TRIM21, TSHZ1, TSPAN1, TTC36, UBE2QL1, UCN3, WDR20,
WNT5B, XAF1, YES1, ZBED6, ZDHHC20, ZFP28, ZMYND12, ZNF461, ZNF831
